Organism: Homo sapiens
Source: Harmonizome dataset Tahoe Therapeutics Tahoe 100M Perturbation Atlas
Set type: drug perturbation
Association: gene-drug perturbation associations by differential expression of gene following drug perturbation
Measurement: gene expression by RNA-seq

Increased expression (100):
VIM, AKAP12, RPS16, ERRFI1, GAPDH, RTN4, FBL, SCD, TMEM41B, SERPINE1, TXNRD1, SUPT5H, FOSL1, GCNT2, SEMA4B, ANXA2, PABPC1, S100A6, DGKD, GARS1, EIF1, KPNB1, ITGB1, RPLP0, TBC1D8,
ZFP36, CD44, ARRDC3, ERO1A, TAF1D, ANGPTL4, PTMA, YBX1, FTH1, FTL, TMEM123, TOP2A, RPL4, P4HA1, MATR3, ZNF292, RB1CC1, CDK19, NAMPT, GPRC5A, RPS2, KHDRBS1, ENO1, SNX9, STAT3,
DSTN, NUP58, AXL, KLF6, WWTR1, MAP3K2, WDR45B, ICAM1, GOLGA4, SRRM2, CDCP1, PTP4A2, LOC112694756, EEF2, BIRC2, B2M, TNFRSF10B, ACTN4, JMJD1C, USP3, SNX14, UGCG, ARL6IP1, RPL12, NPM1,
MKI67, RAB6A, ITGA2, LSM14A, SESN2, UBC, DDIT4, SINHCAF, TCEA1, ESYT2, TMEM87A, MAP1B, SCAF11, RPS5, TNIP1, RAD21, TM4SF1, XPO1, MT2A, FHL2, ADAM17, ETS1, NPEPPS, NOP58, TNRC6A

Decreased expression (100):
KCNMA1, VCL, AHNAK, TRIO, THSD4, DST, FNDC3B, SLC35F3, INTS6, SDK1, HNRNPA2B1, MACF1, PTK2, HMGA2, KCNQ5, TNS3, IMMP2L, ATG7, PITPNC1, ZSWIM6, EIF4G2, NUP98, EIF4G3, EGFR, TANC2,
CTBP2, EXT1, DIAPH2, MYOF, EXOC4, RAD51B, AGAP1, DOCK1, LPP, ZCCHC7, MTHFD1L, ASAP1, CARD18, NAV2, HIVEP3, HSP90AA1, MAML3, SEPTIN9, HERC4, ARID1B, ZFAND3, CMIP, MYO1E, EHBP1, ZNF407,
ZNF780B, GNB1, RNF220, ITPR2, PRG2, PPP6R3, ATXN1, TIAM2, RASAL2, NEK10, PRELID2, AKAP13, ASPH, SAMD4A, NF1, MSRB3, IGF1R, ASCC3, VPS13B, TBC1D22A, TRIP12, MBD5, SUPT3H, EFNA5, HSPG2,
AGO3, KRT8, ST3GAL3, ATM, NHSL1, CUX1, CAPZB, RPTOR, RABGAP1L, GALNT18, PRKCA, ASAP2, UBAP2, ANKRD11, CDK13, LRCH3, MYO10, MCL1, DNAH14, EEPD1, MCTP1, TEAD1, GLIS3, SBF2, RABGEF1

Gene set: Dorzolamide (hydrochloride)_PANC-1
Dorzolamide (hydrochloride) perturbation in PANC-1 cell line (Tahoe Therapeutics)
